Set: CPC006 U937 6H-azd8055-10.0
Species: Homo sapiens
Database: Enrichr library LINCS L1000 Chem Pert
Set type: genes differentially expressed after treatment with a drug or compound
Resource: https://clue.io/

Up-regulated or higher (107):
- KRT34 (keratin 34)
- CTNND2 (catenin delta 2)
- PGM5 (phosphoglucomutase 5)
- HUS1 (HUS1 checkpoint clamp component)
- CTTN (cortactin)
- TRPM3 (transient receptor potential cation channel subfamily M member 3)
- GRIN1 (glutamate ionotropic receptor NMDA type subunit 1)
- DAPK1 (death associated protein kinase 1)
- IFT74 (intraflagellar transport 74)
- CHRNG (cholinergic receptor nicotinic gamma subunit)
- CAPN1 (calpain 1)
- KHDRBS1 (KH RNA binding domain containing, signal transduction associated 1)
- TLE4 (TLE family member 4, transcriptional corepressor)
- LAMP2 (lysosome associated membrane protein 2)
- CDX1 (caudal type homeobox 1)
- NOX4 (NADPH oxidase 4)
- BAIAP2 (BAR/IMD domain containing adaptor protein 2)
- CGREF1 (cell growth regulator with EF-hand domain 1)
- ABHD6 (abhydrolase domain containing 6, acylglycerol lipase)
- ADIPOR2 (adiponectin receptor 2)
- INPP5D (inositol polyphosphate-5-phosphatase D)
- CCKBR (cholecystokinin B receptor)
- P2RY2 (purinergic receptor P2Y2)
- CAPG (capping actin protein, gelsolin like)
- CAPN10 (calpain 10)
- CD6 (CD6 molecule)
- ACTL7A (actin like 7A)
- ASAP2 (ArfGAP with SH3 domain, ankyrin repeat and PH domain 2)
- MPZL1 (myelin protein zero like 1)
- XRCC4 (X-ray repair cross complementing 4)
- SHTN1 (shootin 1)
- NUDT2 (nudix hydrolase 2)
- IFNA14 (interferon alpha 14)
- HK1 (hexokinase 1)
- WASHC3 (WASH complex subunit 3)
- FZD9 (frizzled class receptor 9)
- PHC1 (polyhomeotic homolog 1)
- SFRP1 (secreted frizzled related protein 1)
- DYNC1LI2 (dynein cytoplasmic 1 light intermediate chain 2)
- PHKA1 (phosphorylase kinase regulatory subunit alpha 1)
- ENDOU (endonuclease, poly(U) specific)
- ADK (adenosine kinase)
- CYP2E1 (cytochrome P450 family 2 subfamily E member 1)
- NPDC1 (neural proliferation, differentiation and control 1)
- RGS9 (regulator of G protein signaling 9)
- PAGR1 (PAXIP1 associated glutamate rich protein 1)
- ALG12 (ALG12 alpha-1,6-mannosyltransferase)
- CXCR5 (C-X-C motif chemokine receptor 5)
- VAMP2 (vesicle associated membrane protein 2)
- ACSF2 (acyl-CoA synthetase family member 2)
- TCP11L1 (t-complex 11 like 1)
- FRS2 (fibroblast growth factor receptor substrate 2)
- KIF22 (kinesin family member 22)
- ATOSB (atos homolog B)
- MTCL1 (microtubule crosslinking factor 1)
- IFRD1 (interferon related developmental regulator 1)
- NRXN3 (neurexin 3)
- ULBP1 (UL16 binding protein 1)
- OSM (oncostatin M)
- OSBPL1A (oxysterol binding protein like 1A)
- KDR (kinase insert domain receptor)
- CALU (calumenin)
- CLIP1 (CAP-Gly domain containing linker protein 1)
- NUSAP1 (nucleolar and spindle associated protein 1)
- MAPRE3 (microtubule associated protein RP/EB family member 3)
- ANK1 (ankyrin 1)
- NUDT21 (nudix hydrolase 21)
- COPZ2 (coat protein complex I subunit zeta 2)
- HERC5 (HECT and RLD domain containing E3 ubiquitin protein ligase 5)
- DNMT1 (DNA methyltransferase 1)
- MGRN1 (mahogunin ring finger 1)
- PPFIBP2 (PPFIB scaffold protein 2)
- SYNRG (synergin gamma)
- IGHM (immunoglobulin heavy constant mu)
- CD3E (CD3 epsilon subunit of T-cell receptor complex)
- LIPT1 (lipoyltransferase 1)
- TBC1D1 (TBC1 domain family member 1)
- SYTL2 (synaptotagmin like 2)
- AAGAB (alpha and gamma adaptin binding protein)
- NR0B2 (nuclear receptor subfamily 0 group B member 2)
- PPM1H (protein phosphatase, Mg2+/Mn2+ dependent 1H)
- ITGBL1 (integrin subunit beta like 1)
- PYCR3 (pyrroline-5-carboxylate reductase 3)
- CH25H (cholesterol 25-hydroxylase)
- CCDC6 (coiled-coil domain containing 6)
- DENR (density regulated re-initiation and release factor)
- GZMK (granzyme K)
- KNG1 (kininogen 1)
- PPIA (peptidylprolyl isomerase A)
- FAM234B (family with sequence similarity 234 member B)
- USP15 (ubiquitin specific peptidase 15)
- GTF2H3 (general transcription factor IIH subunit 3)
- BRAP (BRCA1 associated protein)
- ENPP1 (ectonucleotide pyrophosphatase/phosphodiesterase 1)
- KCNH4 (potassium voltage-gated channel subfamily H member 4)
- PIH1D1 (PIH1 domain containing 1)
- NR0B1 (nuclear receptor subfamily 0 group B member 1)
- RELB (RELB proto-oncogene, NF-kB subunit)
- GCLC (glutamate-cysteine ligase catalytic subunit)
- ELAVL1 (ELAV like RNA binding protein 1)
- EXOSC4 (exosome component 4)
- ALDH1A2 (aldehyde dehydrogenase 1 family member A2)
- HUNK (hormonally up-regulated Neu-associated kinase)
- BEGAIN (brain enriched guanylate kinase associated)
- ABCF2 (ATP binding cassette subfamily F member 2)
- KLHDC8A (kelch domain containing 8A)
- KCNMA1 (potassium calcium-activated channel subfamily M alpha 1)

Down-regulated or lower (126):
ABCC1 ABCE1 ADAMTS2 ADGRB3 ADRA1A AKR1C1 AMBP ANKH ANKRD36BP2 APOE APOO ARFIP1 ARRB2 ASMT ASS1 ATF4 ATF7IP ATP2B2 ATP5PO ATXN7L1 B3GALT1 BABAM2 BCLAF1 BNIP3L BSPRY
BTC C6orf62 CA5BP1 CBFA2T2 CCN2 CCND3 CD320 CD6 CD84 CDC40 CDC45 CDK19 CDK2 CDK6 CDKN1A CDKN2A CFLAR CHEK1 CHEK2 CIB2 CMPK1 CNOT8 COCH COG7 COX15
CPNE3 CRYZL1 CSNK1A1 CSRNP2 CSRP2 CYP2A7 DAP DDX6 DEPDC5 DLGAP1 DNAJC9 DOC2B DPP6 DYNLL1 EED EHD1 EIF1AX EIF2B2 ESS2 ETS2 EXOC6B FAM184A FAM215A FBN1 FBXO21
FERMT1 FKBP8 FLT3LG FN1 FOXA2 FOXO1 FRS3 FXYD5 GM2A GYG2 H3C12 HADHB HCG4 HLA-B HMG20B HSPH1 IDH2 IGHM LAMB4 LHCGR LINC00588 LINC00652 LMF2 LPGAT1 LRRC15
MBNL1 MELK NFE2L2 NOTCH1 NREP NTRK2 PAX8 PDLIM1 PPAT PPID QTMAN RAD9A RAI14 RETREG2 RFX5 RNMT TNFRSF4 TSEN2 XBP1 YJU2 ZNF586 ZNF783 ZNF862 ZNHIT2 ZNHIT6
ZSCAN12
